Organism: Homo sapiens
Source: Harmonizome dataset LINCS L1000 CMAP Signatures of Differentially Expressed Genes for Small Molecules
Set type: small molecule perturbation
Association: gene-small molecule associations by differential expression of gene following small molecule perturbation
Measurement: gene expression by L1000 assay

Increased expression (38):
- BSG (basigin (Ok blood group))
- GCLC (glutamate-cysteine ligase catalytic subunit)
- SLC16A3 (solute carrier family 16 member 3)
- SLC6A8 (solute carrier family 6 member 8)
- ATP6V1D (ATPase H+ transporting V1 subunit D)
- ENO1 (enolase 1)
- TAGLN2 (transgelin 2)
- IFI44L (interferon induced protein 44 like)
- DNAJB2 (DnaJ heat shock protein family (Hsp40) member B2)
- ENO2 (enolase 2)
- RGS2 (regulator of G protein signaling 2)
- G6PD (glucose-6-phosphate dehydrogenase)
- ALOX5AP (arachidonate 5-lipoxygenase activating protein)
- NAMPT (nicotinamide phosphoribosyltransferase)
- AMD1 (adenosylmethionine decarboxylase 1)
- CREG1 (cellular repressor of E1A stimulated genes 1)
- TPM4 (tropomyosin 4)
- EFNB2 (ephrin B2)
- WAC (WW domain containing adaptor with coiled-coil)
- CSRP2 (cysteine and glycine rich protein 2)
- NT5DC2 (5'-nucleotidase domain containing 2)
- UBE2S (ubiquitin conjugating enzyme E2 S)
- LDOC1 (LDOC1 regulator of NFKB signaling)
- HILPDA (hypoxia inducible lipid droplet associated)
- MET (MET proto-oncogene, receptor tyrosine kinase)
- PLPP3 (phospholipid phosphatase 3)
- SFTPA2 (surfactant protein A2)
- YWHAE (tyrosine 3-monooxygenase/tryptophan 5-monooxygenase activation protein epsilon)
- SFTPB (surfactant protein B)
- AZGP1 (alpha-2-glycoprotein 1, zinc-binding)
- CA12 (carbonic anhydrase 12)
- NKX3-1 (NK3 homeobox 1)
- IFI6 (interferon alpha inducible protein 6)
- GSTP1 (glutathione S-transferase pi 1)
- GJA1 (gap junction protein alpha 1)
- HERC6 (HECT and RLD domain containing E3 ubiquitin protein ligase family member 6)
- FASN (fatty acid synthase)
- LTF (lactotransferrin)

Decreased expression (23):
- 1060P11.3
- CCN2 (cellular communication network factor 2)
- CEMIP (cell migration inducing hyaluronidase 1)
- CXCL12 (C-X-C motif chemokine ligand 12)
- DACT1 (dishevelled binding antagonist of beta catenin 1)
- DUSP22 (dual specificity phosphatase 22)
- FABP4 (fatty acid binding protein 4)
- GMDS (GDP-mannose 4,6-dehydratase)
- GOLGA8A (golgin A8 family member A)
- MYCN (MYCN proto-oncogene, bHLH transcription factor)
- PSCA (prostate stem cell antigen)
- RBP1 (retinol binding protein 1)
- RGS4 (regulator of G protein signaling 4)
- RPS27L (ribosomal protein S27 like)
- SCUBE2 (signal peptide, CUB domain and EGF like domain containing 2)
- SERPINA3 (serpin family A member 3)
- SLC24A3 (solute carrier family 24 member 3)
- SPINK1 (serine peptidase inhibitor Kazal type 1)
- THBS1 (thrombospondin 1)
- TMT1A (thiol methyltransferase 1A)
- TSPAN8 (tetraspanin 8)
- TSPYL5 (TSPY like 5)
- UBR7 (ubiquitin protein ligase E3 component n-recognin 7)

Gene list: BRD-K26211296_-666_MCF7_6.0_h_10.0_um
